Gene list: SARS-CoV NSP16_Day2_None_GSE49263
Species: Homo sapiens
Database: Harmonizome dataset GEO Signatures of Differentially Expressed Genes for Viral Infections
Study: GSE49263
Link: http://www.ncbi.nlm.nih.gov/geo/query/acc.cgi?acc=GSE49263
Set type: virus perturbation
Association: gene-virus associations by differential expression of gene following viral infection
Measurement: gene expression by microarray

Increased expression (299):
SLC6A14, OAS1, NT5C, TFPI2, EIF1AX, LPAR1, MREG, FSAF1, S100A14, LIPG, CCNYL1, CCDC172, CD244, RAB8A, ORC4, TMEM184A, CDA, TP53BP1, THOC6, TPD52, NTN1, PELP1, LRP8, C20orf141, BCL2A1,
MSR1, RIOK3, AP4E1, C6orf62, MED19, FKBP1B, ZMYND15, KDM4A, MMP19, MPHOSPH10, C9orf43, UMPS, SCFD1, TMEM45A, ZNHIT1, LNPEP, MLKL, RTP4, SEC24A, PRKRIP1, EDEM1, CGN, PLEK, EVI2B, HSD17B7,
ARHGEF37, GPR107, RAB8B, GFI1, LNX2, ATP8B1, NUP54, SERPINA3, ZNF593, CLIP4, FSTL3, OAS2, ALDH1L2, MRPL45, CD8A, S100A6, H3C3, NOP14, TMED5, UFM1, SYT8, GTF2F1, HLA-A, LAT2, NTS,
RIOX2, SBNO2, TMEM128, TMEM37, STX11, ANXA1, DPP3, PSTPIP1, SOCS6, PTGER4, MAGT1, CRTAM, METTL9, CTPS1, SOX9, VMP1, RASL10B, NCF2, GTF2F2, ATP6V1G1, GDF15, LSM3, HSF5, AKR1B10, CKS1B,
ZDHHC12, UNC13A, TANK, TIMM10, MAD2L2, IPPK, TNFRSF9, SAP30, ERGIC1, KRT8, DNAJC18, SMCHD1, IL1RN, LARS1, CCDC68, FCAMR, EIF2S1, PYCARD, OAS3, CXCL16, EIF4E, KMT5A, DNAJB11, AP1G1, STEAP1,
TMED10, CD44, SNRPD1, IPCEF1, PACRGL, BAIAP2, PSMD7, POP1, SRXN1, RNF25, METTL6, XPO6, EID2B, TOR1AIP2, CDKN2B, LGALS3BP, IRF7, NAA15, AZIN1, CD200R1, SHISA5, SDCBP, HIF1A, ATF7IP, TIMP1,
SURF4, TGS1, EXOSC3, TNFSF8, MORC1, MACIR, SELE, LANCL2, PSMA3, SIGLEC1, ZNF507, INO80C, GID8, MC5R, PNPT1, DNAJC17, PLA1A, LRRC8C, DOCK5, IRAK2, PSME1, IL10, LY86, TRMT6, USP18,
STRA8, QNG1, MAGEA11, C10orf88, RIN1, ISG15, TRIM6-TRIM34, PPY, YTHDF3, SRP72, IL18BP, DNAJC5, NUS1, ADGRG7, LENG1, KPNA3, NUP50, TBK1, NCF4, SPMAP1, RPS6KA3, ENTPD7, UBE3D, UQCRQ, HECW2,
DPH2, UAP1, ARHGAP30, SERPINA7, SLC25A30, OR5W2, MAB21L3, TNFRSF10A, LY96, TTF2, ANXA7, PRKAA1, PIGN, XAF1, KNG1, RNF213, GDA, EXOC5, RAB19, FAIM, LGMN, DCTD, PSMB8, PDCD10, SAMSN1,
WDR3, FXYD5, CATSPER4, RAB10, BZW1, DNAAF19, RAP1B, CLPP, CLDN2, EBI3, TRAF4, SPCS2, TLR1, CSTF2, GRWD1, OR52W1, SPRYD7, PTPN2, SNX12, HSPB1, INO80E, BHLHE22, MRPS18C, SLC35B1, ZNF655,
HSPA14, APOBEC3B, HSD17B12, HERC6, RBM34, POLR1H, HTT, MRPL21, BECN1, TIMELESS, CXCL17, UTP3, TRIM6, MANF, PSAT1, MBD2, EIF4E3, PPP1R14D, CHD7, CANX, SOD2, H3C1, F3, GEN1, ZBTB7B,
BATF, UBFD1, CPSF4L, MYO1G, AP3S1, IFI44, C1D, RUNDC3B, CSTB, DDX21, MSN, CYCS, TMC5, MARVELD3, TRIM25, ATP8B2, EIF1AD, FCGR2B, CARS1, TRAIP, NOC3L, CAST, LCT, CCT3

Decreased expression (300):
INTS6L, PPP1R14C, VAT1, CBX2, CADM1, MAP2K6, SCN2A, PRRC2B, PCDH12, PRRG1, ITGA9, LAMC1, NIPA1, DCXR, SEC63, RALGAPA1, NDST1, KCNQ1, PCLO, PCDHGA9, PNLIPRP1, DDR2, CCNI, APC, DDC,
VWA8, MID2, GRIA1, ELK3, CAND1, TXNRD3, NXPE4, GPR155, MMP15, SLC4A5, KLHL13, LAMA2, WIF1, MTSS2, LRRN2, CFAP20DC, VPS13A, PLK5, KBTBD13, PLCXD3, OSBPL6, NEGR1, SORT1, NPDC1, TMEM135,
PAMR1, PPM1L, PUM1, MYO1B, LZTR1, PURG, LHFPL3, SDF2, DOCK1, RTN4RL1, FOXO1, CTNNB1, ANO1, UPK3A, DCUN1D4, ANTXR1, LIFR, TSPAN2, KLHL21, FBLN5, CST3, MYO1D, FTO, EHBP1, LRRN3,
GLS2, LRP4, SLIT2, ACAD9, LDHB, CTNND2, PTPN4, NUAK1, ZFTRAF1, MFAP3L, PRKACA, RBP1, FAM171A2, RNF186, PLXDC2, SLCO4C1, IGSF10, ZNF524, RGS11, PPP1R37, SESTD1, PFKM, SCRN1, EDNRB, SLC26A11,
OSBPL1A, INSR, SLC35F3, TSPAN7, IL17D, CFAP68, LBX2, MYO6, PLLP, ADGRE5, AMOT, ARFGEF3, TMEM14A, VMAC, DEPTOR, RASGRF1, CPNE5, CADM2, ADCY9, ARHGAP20, NAXE, SERTAD2, MAPK3, HPCAL4, ZMAT1,
APPL2, ZNF32, MORN3, CASD1, TREML1, ARSK, NEURL2, PTGFRN, PPM1B, NBEA, MMP11, ABCB6, PHEX, TMEM132D, PRDM6, MATCAP1, SCN7A, FGFR2, ANAPC13, TSC2, ZDHHC3, ATRN, CMTM8, SCRN3, SS18L2,
KLF12, WDR6, GATAD2B, CACNA1B, SMPDL3A, MAP3K12, NENF, SPICE1, TWSG1, TIE1, MYLIP, PPP4R4, MBOAT2, PYROXD2, GNPAT, PRKG1, THRB, FEZ1, RASSF8, ATPAF1, EHD4, BRI3, CLIC3, TBC1D4, PHTF1,
GSN, INPP5A, AK3, ARL2BP, SIX5, EGFLAM, SH3GL2, THSD1, PIGS, BRAF, CAB39L, ULK1, INPPL1, EXTL1, GSTM5, DGKB, ANKRD40, CHKB, ZMYM3, SLC38A5, CBLIF, LIMD1, USP11, PLCH2, DRC11,
POU3F4, DGUOK, BACE1, MFSD1, SLC35F4, MLH3, PLEKHH2, KIF16B, TAF10, ADD2, SLC30A7, VANGL2, GABARAPL2, ADARB1, ANKRD12, HOOK3, GASK1A, HELZ, AHR, SLC19A3, GSTM1, SLC16A7, DAAM2, SRSF4, GLT8D2,
SEC22C, ZMYND11, RAB11FIP3, TSPAN14, ATP5PF, UQCRHL, NOBOX, TMEM64, ABCA5, TENM3, APBB3, L3MBTL3, TMEM164, PRKRA, BNIPL, SLC6A2, SAMD12, NEO1, HIGD1B, TCF4, ABCA6, SORD, TRAF5, VKORC1, DMD,
TNFRSF19, EMB, COLEC10, MBTPS1, RFX1, PCOLCE2, TMEM178A, SUCLA2, TMCC3, TTL, GLRX5, MAGED1, SPG7, SCN3B, AGTR1, PPP2R2B, CCDC92, ANGPT1, GRIA3, MSL1, CNTN1, SNX27, CAPN7, DEXI, CLEC16A,
SRPK2, RNF215, RNF43, TMEM245, PIK3R2, EPAS1, SH2B1, GRIK5, ALDH4A1, PAFAH2, CTDSP1, CHD3, VLDLR, TSPAN17, DPT, ERBB3, TTC3, NXT2, BTBD2, SCGB3A2, CDK10, PPARA, DDX46, GPLD1, REEP1
